Gene list: FOXP1 Regulated Genes In Human Neural Cells GSE62718
Species: Mus musculus
Database: Enrichr library HDSigDB Mouse 2021
Study: GSE62718
Set type: gene signatures collected for Huntington's disease research
Resource: https://www.hdinhd.org/

Genes (725):
A2m, Abcb9, Abr, Acsl4, Actn2, Actr3b, Adamts15, Adamts16, Adamts18, Adamts4, Adamts9, Adamtsl1, Adcyap1r1, Adgrg6, Adgrl4, Adm, Adra1a, Adra1b, Afap1l2, Ahnak, Ahnak2, Ak4, Akap12, Alcam, Alox5,
Ambn, Amigo2, Angptl1, Ank1, Ank3, Ankrd1, Ano1, Anpep, Antxr2, Ap1s3, Apba1, Apcdd1, Apln, Aplnr, Aqp1, Arap3, Arhgap19, Arhgap20, Arhgap26, Arl4c, Arrb1, Asb2, Asic4, Asxl3, Atp10b,
Atp13a4, Atp1b2, Atp2b2, Atp2b4, B3gat2, B3gnt2, B4galt5, Bace2, Bach2, Bag3, Basp1, Bbox1, Bche, Bco1, Best3, Bin1, Bmp5, Bmyc, Bnc2, Btg1, Btn2a2, Bzw2, C1ql2, C1ql4, C1qtnf5,
C2cd2, Cacna1a, Camk2n1, Camk4, Camkv, Capn6, Cbln1, Cbln4, Ccbe1, Ccdc190, Ccdc80, Ccl2, Ccnd1, Cd274, Cd34, Cd38, Cd68, Cd74, Cd86, Cdh20, Cdh6, Cdkl1, Cdkn2b, Ceacam2, Cebpb,
Celf3, Cemip2, Cer1, Cfap45, Chrdl1, Chrna9, Chst1, Chst2, Chst9, Ciita, Cited1, Clcf1, Cldn1, Cldn11, Cldn4, Clec18a, Clmp, Clstn2, Cmtm7, Cnih3, Cnr1, Cntn1, Cntn2, Cntn6, Cntnap3,
Cobl, Col11a1, Col14a1, Col16a1, Col1a2, Col22a1, Col24a1, Col5a2, Col7a1, Col8a1, Col9a1, Coq8a, Coro2b, Cpa4, Cplx2, Cpxm2, Crabp2, Creb3l1, Crh, Crispld1, Crybg1, Csmd2, Cspg4, Cspg5, Csrp2,
Ctnnal1, Cxcl14, Cxcr4, Cyb5r2, Cyp1b1, Cysltr2, Dab2, Dach1, Dact1, Dact2, Dapl1, Dbx2, Dcbld2, Ddit4l, Ddn, Dennd2a, Dgkd, Dhh, Dipk1c, Dlgap1, Dlk1, Dmd, Dnah11, Dnajc12, Dner,
Dnmt3b, Dock4, Dock5, Dpf3, Dpp10, Dpp4, Drp2, Dsg2, Dusp10, Dusp23, Dusp5, E2f8, Ece1, Eci3, Ecm1, Ecscr, Edn3, Ednrb, Efemp1, Efna1, Egf, Egflam, Ehbp1, Elk3, Elovl6,
Emilin2, Enc1, Enox1, Enpp2, Epas1, Epb41l2, Epb41l4b, Epha3, Espn, Esyt3, Etnk2, F11r, Fabp5, Fabp7, Fam135b, Fam43a, Fam81a, Fblim1, Fbxo10, Fbxo32, Fcgr2b, Fcrl6, Fermt1, Fgf1, Fgf5,
Fgfr2, Fhdc1, Fhl2, Fibin, Fmn1, Fnbp1, Fos, Fosl1, Fosl2, Foxe1, Foxp1, Foxs1, Frmd4a, Frmpd3, Gab1, Gab3, Gabbr1, Gabbr2, Gabra4, Gabrb2, Gabrg3, Gabrq, Galnt15, Galnt17, Galnt18,
Galnt6, Gap43, Gata6, Gbe1, Gbp2b, Gch1, Gdf5, Gdnf, Gem, Gfra1, Gjb2, Gnao1, Gpat3, Gpnmb, Gpr158, Gpr50, Gpr88, Gprc5a, Gprc5b, Gpx3, Grem1, Grhl3, Gria2, Gria4, Grik1,
Grik4, Grin2b, Grk3, Grm7, Hap1, Has2, Has3, Hbegf, Hes2, Hey1, Hif1a, Hivep3, Hk2, Hmcn2, Hmga2, Hnmt, Homer2, Hoxb2, Hpcal1, Hr, Hs3st1, Hs6st2, Ifit2, Igf2, Igfbp3,
Igfbp5, Igfbp7, Igsf11, Il11, Inpp5d, Insyn2a, Iqsec2, Iqsec3, Irx3, Islr2, Ism2, Itga2, Itga3, Itga5, Itgav, Itgb5, Itk, Itprid2, Jph1, Kcna3, Kcne4, Kcnf1, Kcnj12, Kcnj16, Kcnk10,
Kcnma1, Kcnmb1, Kcnn2, Kcnn4, Kcnq3, Kdr, Kifap3, Kifc3, Kirrel3, Klf15, Krt18, Krt80, Lamp5, Lct, Ldb2, Lef1, Lfng, Lgi1, Lgi2, Lgr6, Lhfpl3, Lif, Lin28a, Lmna, Lnx1,
Lox, Loxl1, Loxl4, Lpar6, Lpin1, Lpl, Lrp2, Lrp8, Lrrc15, Lrrc3b, Lrrn4cl, Lrrtm4, Lsp1, Luzp2, Lypd6b, Malt1, Mamld1, Map3k5, Mapkapk3, Marchf4, Matn3, Mbp, Mchr1, Mctp2, Me3,
Mef2c, Meltf, Met, Mfap3l, Mfap5, Mgll, Mgst1, Mical2, Mid1, Mllt11, Mmp15, Mpc1, Mrap2, Mreg, Mt3, Mybpc1, Mycl, Myh15, Myl12b, Myo1b, Myo1e, Myo7a, Myorg, Nabp1, Ncam1,
Ndrg1, Neb, Nectin1, Nedd4, Nfasc, Ngfr, Nhsl2, Niban1, Niban2, Nkain4, Nkd1, Nmnat2, Noct, Nos1, Nos1ap, Npc1l1, Nps, Nptxr, Nr3c1, Nr4a1, Nrgn, Nrp1, Nsg1, Nt5dc3, Nt5e,
Ntrk2, Ntsr1, Nupr1, Nxph1, Nxph3, Oaf, Ogdh, Ogdhl, Ogfrl1, Olfm1, Olfml2b, Olfml3, Olig1, Omg, Osbp2, Osbpl3, Otx2, P2rx7, P4ha2, Padi2, Padi3, Pak3, Pak6, Papln, Papss2,
Paqr3, Paqr8, Paqr9, Pax8, Pcdh1, Pcdh10, Pcdh19, Pcdh8, Pcdh9, Pcdhgc5, Pced1b, Pck1, Pcp4, Pcsk6, Pde1c, Pde2a, Pde3a, Pde4b, Pde8b, Pdgfb, Pdgfra, Pdk1, Pdlim3, Pdp1, Pdpn,
Pdzd7, Perp, Pfkp, Pgbd5, Phkg1, Phlda1, Phldb2, Pi15, Pirt, Pitpnm2, Pitpnm3, Pkib, Pla2g4a, Pla2g7, Plau, Plaur, Plb1, Plcb2, Plcl1, Pld5, Plekha6, Plekhg5, Plekhh2, Plod2, Plpp4,
Plppr4, Plppr5, Pls1, Plxdc2, Pmp2, Pnp, Polq, Postn, Pou2f3, Pou3f1, Ppargc1a, Ppp1r14c, Prdm1, Prelid2, Prickle1, Prkcb, Prkcd, Prkce, Prph, Ptchd1, Ptges, Ptgs2, Pthlh, Ptk2, Ptprn,
Ptprt, Ptprz1, Pxn, Qpct, Rab3b, Rad51d, Rai14, Rap1gap2, Rapgef5, Rasd2, Rasef, Rasgrf1, Rasgrp1, Rassf8, Rcan2, Rffl, Rftn2, Rgmb, Rgs16, Rgs4, Rgs5, Rgs8, Rhou, Rhpn2, Rin1,
Ripor2, Rnd2, Rnf112, Rnf128, Rnf152, Rorb, Rpe65, Rph3a, Rps6ka1, Rps6ka5, Rrad, Rtn1, Ryr3, S100a10, S100a16, S100a3, S100a4, S100a6, Sack1g, Sat1, Sbspon, Scg2, Scg3, Scn1a, Scnn1b,
Scube1, Scube2, Sdc1, Sdk1, Sel1l3, Selenoi, Selenop, Sema5b, Sema7a, Sepsecs, Serpinb8, Serpine1, Serpine2, Serping1, Sez6, Sfn, Sgcd, Sh2b3, Sh3pxd2a, Sh3rf2, Slc18a1, Slc1a1, Slc1a4, Slc2a1, Slc31a2,
Slc35e4, Slc35f2, Slc47a1, Slc4a4, Slc7a1, Slc7a11, Slc7a5, Slc8a1, Slc9a9, Slco1c1, Slfn5, Slit2, Slx1b, Smagp, Smoc1, Smoc2, Smox, Smtn, Snai2, Sncaip, Sncb, Sntb1, Sox13, Sox21, Sox3,
Sox5, Sp140, Sparcl1, Spata13, Spns2, Spock2, Spp1, Spsb1, Srpx, St6gal1, St8sia2, Stard8, Stat2, Stc1, Stc2, Steap3, Stox1, Stra6, Stxbp5l, Sulf2, Syn2, Synj2, Synm, Synpo2l, Syt17,
Syt6, Sytl2, Sytl3, Tafa5, Tagln2, Tagln3, Tceal9, Tenm2, Tesl2, Tfpi, Tgfb2, Tgfbi, Tgm2, Th, Thrb, Tiam1, Tie1, Timp3, Timp4, Tincr, Tlr3, Tm4sf1, Tmcc3, Tmeff2, Tmem132e,
Tmem200a, Tmem229b, Tmem231, Tmem47, Tmem51, Tmtc1, Tmtc2, Tnc, Tnfaip2, Tnfaip8l3, Tnfrsf11b, Tnfrsf25, Tnfsf4, Tns1, Tns2, Togaram2, Tox2, Tpp1, Trabd2b, Traf1, Trh, Trib1, Trpm8, Tspan13, Tspan7,
Tuba8, Twf2, Txlnb, Tyro3, Usp53, Vash2, Vcam1, Vegfc, Veph1, Vgf, Vipr1, Vsig10l, Vsig8, Vsnl1, Vstm2l, Vwa3b, Vxn, Wee1, Wnk4, Wnt7b, Xylb, Xylt1, Zbtb7c, Zdhhc13, Zfpm2
